# CPC008 VCAP 6H-ncgc00182607-01-10.0

Organism: Homo sapiens
Source: Enrichr library LINCS L1000 Chem Pert
Set type: genes differentially expressed after treatment with a drug or compound
Resource: https://clue.io/

Up-regulated or higher (10):
- CRY2 (cryptochrome circadian regulator 2)
- IGHA1 (immunoglobulin heavy constant alpha 1)
- F7 (coagulation factor VII)
- IQGAP1 (IQ motif containing GTPase activating protein 1)
- INPP1 (inositol polyphosphate-1-phosphatase)
- CASKIN2 (CASK interacting protein 2)
- HEMK1 (HemK methyltransferase 1, mitochondrial release factors N(5)-glutamine)
- CDC45 (cell division cycle 45)
- HNRNPL (heterogeneous nuclear ribonucleoprotein L)
- PSMB10 (proteasome 20S subunit beta 10)

Down-regulated or lower (32):
ARIH1, BCR, BIRC3, CACNA1I, CBLL1, CCKAR, CYP51A1, DMWD, DYRK4, EI24, EPOR, ERG, FBXO7, IDUA, IL17RC, KCNK5, MMP1, MYL9, NOL3, NPR2, NPR3, ODR4, OXCT1, P4HA2, PPFIBP2,
PPP6R1, PRUNE1, PSME2, SLC14A2, TADA3, TAPBPL, ZSCAN12
